# CPC013 PC3 24H-BRD-K76236182-10.0

Organism: Homo sapiens
Source: Enrichr library LINCS L1000 Chem Pert
Set type: genes differentially expressed after treatment with a drug or compound
Resource: https://clue.io/

Up-regulated or higher (30):
- INTS3 (integrator complex subunit 3)
- GYS1 (glycogen synthase 1)
- ESR1 (estrogen receptor 1)
- DLEC1 (DLEC1 cilia and flagella associated protein)
- SLC5A6 (solute carrier family 5 member 6)
- BAZ2A (bromodomain adjacent to zinc finger domain 2A)
- EHD1 (EH domain containing 1)
- EIF1AX (eukaryotic translation initiation factor 1A X-linked)
- NOS3 (nitric oxide synthase 3)
- ATXN2L (ataxin 2 like)
- CA4 (carbonic anhydrase 4)
- EDEM3 (ER degradation enhancing alpha-mannosidase like protein 3)
- CEP85 (centrosomal protein 85)
- CDKN2D (cyclin dependent kinase inhibitor 2D)
- NUDT21 (nudix hydrolase 21)
- PKP3 (plakophilin 3)
- NPBWR2 (neuropeptides B and W receptor 2)
- APOE (apolipoprotein E)
- H4C4 (H4 clustered histone 4)
- EPRS1 (glutamyl-prolyl-tRNA synthetase 1)
- IGFBP1 (insulin like growth factor binding protein 1)
- HDAC6 (histone deacetylase 6)
- APEH (acylaminoacyl-peptide hydrolase)
- ARHGAP28 (Rho GTPase activating protein 28)
- IL16 (interleukin 16)
- HEMK1 (HemK methyltransferase 1, mitochondrial release factors N(5)-glutamine)
- AP3S2 (adaptor related protein complex 3 subunit sigma 2)
- KIF18B (kinesin family member 18B)
- PTK2B (protein tyrosine kinase 2 beta)
- BAX (BCL2 associated X, apoptosis regulator)

Down-regulated or lower (9):
- ANKRD2 (ankyrin repeat domain 2)
- CR2 (complement C3d receptor 2)
- ACTR5 (actin related protein 5)
- OXCT1 (3-oxoacid CoA-transferase 1)
- GPLD1 (glycosylphosphatidylinositol specific phospholipase D1)
- DEGS1 (delta 4-desaturase, sphingolipid 1)
- CUL9 (cullin 9)
- CDC16 (cell division cycle 16)
- LYRM1 (LYR motif containing 1)
